Set: CRCGN012_HEPG2_24H:C08
Species: Homo sapiens
Database: Harmonizome dataset Carcinogenome Chemical Perturbation Carcinogenicity Signatures
Description: pentachlorophenol 19.7 um perturbation at 24 h in HEPG2 (Carcinogenome)
Set type: small molecule perturbation
Association: gene-small molecule perturbation associations by differential expression of gene following small molecule perturbation
Measurement: gene expression by L1000 assay

Increased expression (103):
GNAI1, CSK, VAT1, OXCT1, HOXA10, PLS1, KCNK1, P4HTM, ADGRE5, SQOR, MYLK, CCL2, INPP4B, TXNRD1, NANOS3, CGRRF1, TIMP2, IKZF1, ZFP36, RAP1GAP, C2CD2, BZW2, IL1B, HERC6, PRKCH,
GHR, MVP, IKBKE, PIK3R3, UGDH, RRAGA, CASP2, ABCC5, LCN2, ADRB2, HSD17B11, PTGS2, DYNLT3, MOK, DUSP6, STAP2, MLLT11, SCRN1, LAGE3, PPARG, POLD4, EDN1, ARID4B, SNAP25, FOXO4,
DNTT, RFNG, MCM3, CEMIP2, ABHD17B, SMAD3, CDPF1, ABHD6, LCT, TBC1D10C, TNFRSF21, CIAO3, HSD17B14, BLNK, PARP1, GRHPR, LOXL1, APBB1IP, HOXA10-HOXA9, GSTZ1, ATP1A3, KDM3A, BCL2, SH3BP5, ID2,
PIAS3, BAHCC1, PROSER1, MAEA, MCF2L, SCARB1, CCP110, RSU1, SPDEF, BUB1B-PAK6, STC1, KLHL9, KCTD14, SLC25A13, CD248, ADM, C2CD2L, SLC6A3, CES1, PVALB, KCNA3, GALNT14, GLB1L, ATF4, LPAR2,
FAH, ATP6V1D, OAS2

Decreased expression (73):
- SLC35F2 (solute carrier family 35 member F2)
- DNAJA3 (DnaJ heat shock protein family (Hsp40) member A3)
- GTPBP8 (GTP binding protein 8)
- SLC7A5 (solute carrier family 7 member 5)
- TIMM9 (translocase of inner mitochondrial membrane 9)
- YTHDF1 (YTH N6-methyladenosine RNA binding protein F1)
- CNDP2 (carnosine dipeptidase 2)
- TLCD3A (TLC domain containing 3A)
- CRELD2 (CRELD disulfide isomerase 2)
- ISOC1 (isochorismatase domain containing 1)
- BPHL (biphenyl hydrolase like)
- LDHD (lactate dehydrogenase D)
- PLEKHJ1 (pleckstrin homology domain containing J1)
- FGFR4 (fibroblast growth factor receptor 4)
- CCNB2 (cyclin B2)
- CDK1 (cyclin dependent kinase 1)
- ADI1 (acireductone dioxygenase 1)
- HERPUD1 (homocysteine inducible ER protein with ubiquitin like domain 1)
- FASTKD5 (FASTK mitochondrial RNA regulator 5)
- PSRC1 (proline and serine rich coiled-coil 1)
- TCTN1 (tectonic family member 1)
- ITFG1 (integrin alpha FG-GAP repeat containing 1)
- POLE2 (DNA polymerase epsilon 2, accessory subunit)
- DPH2 (diphthamide biosynthesis 2)
- ALDOC (aldolase, fructose-bisphosphate C)
- IARS2 (isoleucyl-tRNA synthetase 2, mitochondrial)
- STMN1 (stathmin 1)
- YME1L1 (YME1 like 1 ATPase)
- GALE (UDP-galactose-4-epimerase)
- CEBPA (CCAAT enhancer binding protein alpha)
- GPAA1 (glycosylphosphatidylinositol anchor attachment 1)
- PPP1R26 (protein phosphatase 1 regulatory subunit 26)
- ABCA3 (ATP binding cassette subfamily A member 3)
- RPIA (ribose 5-phosphate isomerase A)
- UBE2C (ubiquitin conjugating enzyme E2 C)
- CPSF4 (cleavage and polyadenylation specific factor 4)
- CELSR2 (cadherin EGF LAG seven-pass G-type receptor 2)
- SLC1A4 (solute carrier family 1 member 4)
- SPDL1 (spindle apparatus coiled-coil protein 1)
- SESN1 (sestrin 1)
- HYOU1 (hypoxia up-regulated 1)
- ECHDC2 (enoyl-CoA hydratase domain containing 2)
- CASP3 (caspase 3)
- MYBL2 (MYB proto-oncogene like 2)
- MLEC (malectin)
- LSM5 (LSM5 homolog, U6 small nuclear RNA and mRNA degradation associated)
- DVL1 (dishevelled segment polarity protein 1)
- CLCC1 (chloride channel CLIC like 1)
- CDC20 (cell division cycle 20)
- PHKA1 (phosphorylase kinase regulatory subunit alpha 1)
- MYH6 (myosin heavy chain 6)
- SLN (sarcolipin)
- ACOT9 (acyl-CoA thioesterase 9)
- TERT (telomerase reverse transcriptase)
- SUV39H1 (SUV39H1 histone lysine methyltransferase)
- BIRC2 (baculoviral IAP repeat containing 2)
- PEX11A (peroxisomal biogenesis factor 11 alpha)
- CKM (creatine kinase, M-type)
- MAP4K4 (mitogen-activated protein kinase kinase kinase kinase 4)
- MSMO1 (methylsterol monooxygenase 1)
- EXOSC4 (exosome component 4)
- MYOM1 (myomesin 1)
- COA4 (cytochrome c oxidase assembly factor 4 homolog)
- TMOD1 (tropomodulin 1)
- CSF2RB (colony stimulating factor 2 receptor subunit beta)
- HSD17B10 (hydroxysteroid 17-beta dehydrogenase 10)
- AUNIP (aurora kinase A and ninein interacting protein)
- NUP85 (nucleoporin 85)
- TMEM186 (transmembrane protein 186)
- CSRP3 (cysteine and glycine rich protein 3)
- SEC61G (SEC61 translocon subunit gamma)
- ZNF571 (zinc finger protein 571)
- ICAM3 (intercellular adhesion molecule 3)
